# BRD-A25687296_-666_MCF7_6.0_h_10.0_um

Organism: Homo sapiens
Source: Harmonizome dataset LINCS L1000 CMAP Signatures of Differentially Expressed Genes for Small Molecules
Set type: small molecule perturbation
Association: gene-small molecule associations by differential expression of gene following small molecule perturbation
Measurement: gene expression by L1000 assay

Increased expression (132):
- AKAP8L (A-kinase anchoring protein 8 like)
- MAFF (MAF bZIP transcription factor F)
- CYP1A1 (cytochrome P450 family 1 subfamily A member 1)
- DUSP10 (dual specificity phosphatase 10)
- FAM13A (family with sequence similarity 13 member A)
- KLF6 (KLF transcription factor 6)
- SFTPB (surfactant protein B)
- H2BC12L (H2B clustered histone 12 like)
- H2BC21 (H2B clustered histone 21)
- TNIK (TRAF2 and NCK interacting kinase)
- SMIM7 (small integral membrane protein 7)
- SFTPA2 (surfactant protein A2)
- PIK3R3 (phosphoinositide-3-kinase regulatory subunit 3)
- EFNA1 (ephrin A1)
- SLC5A6 (solute carrier family 5 member 6)
- GEM (GTP binding protein overexpressed in skeletal muscle)
- IER5 (immediate early response 5)
- ICAM2 (intercellular adhesion molecule 2)
- DDIT4 (DNA damage inducible transcript 4)
- CCNL1 (cyclin L1)
- H2BC4 (H2B clustered histone 4)
- SYNGR3 (synaptogyrin 3)
- TNFRSF12A (TNF receptor superfamily member 12A)
- ZFP36 (ZFP36 zinc finger CCCH-type)
- THUMPD2 (THUMP domain 2 tRNA and snRNA guanosine methyltransferase)
- TXNL4B (thioredoxin like 4B)
- GSE1 (Gse1 coiled-coil protein)
- ZCCHC8 (zinc finger CCHC-type containing 8)
- GADD45B (growth arrest and DNA damage inducible beta)
- GATA2 (GATA binding protein 2)
- TCIM (transcriptional and immune response regulator)
- RASGRP1 (RAS guanyl releasing protein 1)
- ING3 (inhibitor of growth family member 3)
- SAMD4A (sterile alpha motif domain containing 4A)
- PCGF1 (polycomb group ring finger 1)
- IRF1 (interferon regulatory factor 1)
- KHDRBS1 (KH RNA binding domain containing, signal transduction associated 1)
- RHOB (ras homolog family member B)
- ZNF140 (zinc finger protein 140)
- BCL3 (BCL3 transcription coactivator)
- SLC25A36 (solute carrier family 25 member 36)
- ADM (adrenomedullin)
- KLF2 (KLF transcription factor 2)
- NEDD9 (neural precursor cell expressed, developmentally down-regulated 9)
- CD55 (CD55 molecule (Cromer blood group))
- H2AC8 (H2A clustered histone 8)
- KLF10 (KLF transcription factor 10)
- RUNX3 (RUNX family transcription factor 3)
- MYH10 (myosin heavy chain 10)
- SRSF7 (serine and arginine rich splicing factor 7)
- SREK1 (splicing regulatory glutamic acid and lysine rich protein 1)
- ATF3 (activating transcription factor 3)
- CYP1B1 (cytochrome P450 family 1 subfamily B member 1)
- FGG (fibrinogen gamma chain)
- MCCC1 (methylcrotonyl-CoA carboxylase subunit 1)
- CITED2 (Cbp/p300 interacting transactivator with ED-rich tail 2)
- TBX2 (T-box transcription factor 2)
- ICAM1 (intercellular adhesion molecule 1)
- H2AC6 (H2A clustered histone 6)
- KMO (kynurenine 3-monooxygenase)
- NAA16 (N-alpha-acetyltransferase 16, NatA auxiliary subunit)
- MGLL (monoglyceride lipase)
- RSRC2 (arginine and serine rich coiled-coil 2)
- FOSB (FosB proto-oncogene, AP-1 transcription factor subunit)
- TNFAIP2 (TNF alpha induced protein 2)
- ILK (integrin linked kinase)
- KYNU (kynureninase)
- CMAHP (cytidine monophospho-N-acetylneuraminic acid hydroxylase, pseudogene)
- CCL2 (C-C motif chemokine ligand 2)
- H2BC7 (H2B clustered histone 7)
- ID2 (inhibitor of DNA binding 2)
- PHLDA2 (pleckstrin homology like domain family A member 2)
- DLX2 (distal-less homeobox 2)
- LGALS1 (galectin 1)
- SLC2A6 (solute carrier family 2 member 6)
- RNFT1 (ring finger protein, transmembrane 1)
- IKBKE (inhibitor of nuclear factor kappa B kinase subunit epsilon)
- NISCH (nischarin)
- JMJD6 (jumonji domain containing 6, arginine demethylase and lysine hydroxylase)
- H2BC9 (H2B clustered histone 9)
- H2BC8 (H2B clustered histone 8)
- SLC34A2 (solute carrier family 34 member 2)
- CCL20 (C-C motif chemokine ligand 20)
- NFKBIE (NFKB inhibitor epsilon)
- PTBP2 (polypyrimidine tract binding protein 2)
- FNBP4 (formin binding protein 4)
- ATP1B1 (ATPase Na+/K+ transporting subunit beta 1)
- CROCCP2 (CROCC pseudogene 2)
- 1060P11.3
- H2BC5 (H2B clustered histone 5)
- TIPARP (TCDD inducible poly(ADP-ribose) polymerase)
- KDM6A (lysine demethylase 6A)
- MICU2 (mitochondrial calcium uptake 2)
- PRKRIP1 (PRKR interacting protein 1)
- YPEL5 (yippee like 5)
- KDM3A (lysine demethylase 3A)
- CADM1 (cell adhesion molecule 1)
- PSPC1 (paraspeckle component 1)
- H2BC6 (H2B clustered histone 6)
- CXCL8 (C-X-C motif chemokine ligand 8)
- ZMYM2 (zinc finger MYM-type containing 2)
- FLRT3 (fibronectin leucine rich transmembrane protein 3)
- YJU2B (YJU2 splicing factor homolog B)
- CCN1 (cellular communication network factor 1)
- BST2 (bone marrow stromal cell antigen 2)
- H3-3B (H3.3 histone B)
- JUN (Jun proto-oncogene, AP-1 transcription factor subunit)
- DUSP6 (dual specificity phosphatase 6)
- TUFT1 (tuftelin 1)
- IER3 (immediate early response 3)
- OBSL1 (obscurin like cytoskeletal adaptor 1)
- ATF4 (activating transcription factor 4)
- PELI1 (pellino E3 ubiquitin protein ligase 1)
- SFTPD (surfactant protein D)
- CLK4 (CDC like kinase 4)
- POLG2 (DNA polymerase gamma 2, accessory subunit)
- JUNB (JunB proto-oncogene, AP-1 transcription factor subunit)
- KRT7 (keratin 7)
- RELB (RELB proto-oncogene, NF-kB subunit)
- APPBP2 (amyloid beta precursor protein binding protein 2)
- NR4A3 (nuclear receptor subfamily 4 group A member 3)
- H1-2 (H1.2 linker histone, cluster member)
- SFTPC (surfactant protein C)
- LIMCH1 (LIM and calponin homology domains 1)
- DUSP1 (dual specificity phosphatase 1)
- PHIP (PHIP subunit of CUL4-Ring ligase complex)
- NFKBIA (NFKB inhibitor alpha)
- IER2 (immediate early response 2)
- C4BPA (complement component 4 binding protein alpha)
- SDC4 (syndecan 4)
- PPP1R15A (protein phosphatase 1 regulatory subunit 15A)
- TNFAIP3 (TNF alpha induced protein 3)

Decreased expression (116):
- LMO2 (LIM domain only 2)
- DSP (desmoplakin)
- EBP (EBP cholestenol delta-isomerase)
- ABHD2 (abhydrolase domain containing 2, acylglycerol lipase)
- LYZ (lysozyme)
- TPBG (trophoblast glycoprotein)
- MME (membrane metalloendopeptidase)
- LEF1 (lymphoid enhancer binding factor 1)
- CCDC86 (coiled-coil domain containing 86)
- MSMO1 (methylsterol monooxygenase 1)
- SLC7A11 (solute carrier family 7 member 11)
- SRPX (sushi repeat containing protein X-linked)
- MLEC (malectin)
- MAP7 (microtubule associated protein 7)
- TYMS (thymidylate synthetase)
- HMGB3 (high mobility group box 3)
- MGAM (maltase-glucoamylase)
- TMEM47 (transmembrane protein 47)
- MMP12 (matrix metallopeptidase 12)
- OLFML3 (olfactomedin like 3)
- PGK1 (phosphoglycerate kinase 1)
- SQLE (squalene epoxidase)
- CD24 (CD24 molecule)
- ENDOD1 (endonuclease domain containing 1)
- TUBB (tubulin beta class I)
- IGF1R (insulin like growth factor 1 receptor)
- TACC1 (transforming acidic coiled-coil containing protein 1)
- FCGBP (Fc gamma binding protein)
- CD14 (CD14 molecule)
- TMEM230 (transmembrane protein 230)
- MAT2A (methionine adenosyltransferase 2A)
- SLC16A1 (solute carrier family 16 member 1)
- S100P (S100 calcium binding protein P)
- AP2B1 (adaptor related protein complex 2 subunit beta 1)
- MNDA (myeloid cell nuclear differentiation antigen)
- IRS2 (insulin receptor substrate 2)
- PSAT1 (phosphoserine aminotransferase 1)
- MYBL2 (MYB proto-oncogene like 2)
- AGPAT5 (1-acylglycerol-3-phosphate O-acyltransferase 5)
- BLCAP (BLCAP apoptosis inducing factor)
- KIAA0232 (KIAA0232)
- TFDP1 (transcription factor Dp-1)
- PSRC1 (proline and serine rich coiled-coil 1)
- SCD (stearoyl-CoA desaturase)
- FCGRT (Fc gamma receptor and transporter)
- GPNMB (glycoprotein nmb)
- HPGD (15-hydroxyprostaglandin dehydrogenase)
- HSPA8 (heat shock protein family A (Hsp70) member 8)
- SYNM (synemin)
- FAM20B (FAM20B glycosaminoglycan xylosylkinase)
- STMN1 (stathmin 1)
- CYP4F3 (cytochrome P450 family 4 subfamily F member 3)
- GOT2 (glutamic-oxaloacetic transaminase 2)
- HNRNPA0 (heterogeneous nuclear ribonucleoprotein A0)
- ITGA6 (integrin subunit alpha 6)
- PNO1 (partner of NOB1 homolog)
- ATP6AP2 (ATPase H+ transporting accessory protein 2)
- PI3 (peptidase inhibitor 3)
- TWIST1 (twist family bHLH transcription factor 1)
- PPP3CA (protein phosphatase 3 catalytic subunit alpha)
- FABP1 (fatty acid binding protein 1)
- SMCO4 (single-pass membrane protein with coiled-coil domains 4)
- PEBP1 (phosphatidylethanolamine binding protein 1)
- SLC39A14 (solute carrier family 39 member 14)
- DPYSL2 (dihydropyrimidinase like 2)
- SCML1 (Scm polycomb group protein like 1)
- KCTD12 (potassium channel tetramerization domain containing 12)
- PLA2G12A (phospholipase A2 group XIIA)
- FOLR1 (folate receptor alpha)
- LTBP1 (latent transforming growth factor beta binding protein 1)
- FEN1 (flap structure-specific endonuclease 1)
- TBC1D1 (TBC1 domain family member 1)
- TUBB6 (tubulin beta 6 class V)
- SNN (stannin)
- SLC39A6 (solute carrier family 39 member 6)
- GREM1 (gremlin 1, DAN family BMP antagonist)
- KDM5D (lysine demethylase 5D)
- LIPA (lipase A, lysosomal acid type)
- CTSB (cathepsin B)
- RBPJ (recombination signal binding protein for immunoglobulin kappa J region)
- HERPUD1 (homocysteine inducible ER protein with ubiquitin like domain 1)
- MFAP5 (microfibril associated protein 5)
- CDH1 (cadherin 1)
- PTGIS (prostaglandin I2 synthase)
- MAP3K5 (mitogen-activated protein kinase kinase kinase 5)
- SERPINB5 (serpin family B member 5)
- TMEM97 (transmembrane protein 97)
- CTSZ (cathepsin Z)
- PSPH (phosphoserine phosphatase)
- INSIG1 (insulin induced gene 1)
- ADIRF (adipogenesis regulatory factor)
- YBX3 (Y-box binding protein 3)
- MPZL1 (myelin protein zero like 1)
- MARCKS (myristoylated alanine rich protein kinase C substrate)
- RNASET2 (ribonuclease T2)
- TBC1D16 (TBC1 domain family member 16)
- FPR1 (formyl peptide receptor 1)
- HSPA1A (heat shock protein family A (Hsp70) member 1A)
- RPS11 (ribosomal protein S11)
- KRT5 (keratin 5)
- ATP1B3 (ATPase Na+/K+ transporting subunit beta 3)
- CMTM6 (CKLF like MARVEL transmembrane domain containing 6)
- KHDRBS3 (KH RNA binding domain containing, signal transduction associated 3)
- ANXA11 (annexin A11)
- SERINC5 (serine incorporator 5)
- WSB2 (WD repeat and SOCS box containing 2)
- B3GNT1
- CLIC4 (CLIC family member 4)
- OLFM4 (olfactomedin 4)
- PLA2G2A (phospholipase A2 group IIA)
- HSP90AB1 (heat shock protein 90 alpha family class B member 1)
- TPD52L1 (TPD52 like 1)
- DHCR7 (7-dehydrocholesterol reductase)
- CA12 (carbonic anhydrase 12)
- BASP1 (brain abundant membrane attached signal protein 1)
- EIF1AY (eukaryotic translation initiation factor 1A Y-linked)
